Organism: Mus musculus (genes given as human orthologs)
Source: Harmonizome dataset RummaGEO Gene Perturbation Signatures
Set type: gene perturbation
Association: gene-gene perturbation associations by differential expression of genes across RNA-seq samples from NCBI GEO
Measurement: gene expression by RNA-seq

Increased expression (676):
LIF, TAP1, HPRT1, LCP2, TUBB6, COL3A1, HMGA2, SGMS2, EYA1, ARRDC3, TAF1B, SNAP47, TCF25, LHFPL1, PTK2B, NHERF1, NEK7, SH3BGRL, ETHE1, FRG1, NEDD4L, TMEM134, ATE1, ARHGAP17, FLRT2,
GPR39, PRDM1, MED15, IFT56, APCDD1, SMTN, CLN5, BMP2K, FHOD3, RSU1, PSAP, DUSP10, RPUSD4, PBX1, VILL, CNNM2, CALCOCO1, DEGS1, FOXRED1, POU2AF1, CHST12, RNF144B, BDNF, ATP11A, PCK2,
PITPNA, PDE4B, AGTRAP, CASP3, STX2, SARAF, METAP1, ACVRL1, HMCN2, CDH13, CFAP57, CAMK2D, LBH, INPP5D, PLSCR4, PLAG1, FAM107B, CTXND1, MYCBP2, PREX1, SLC25A46, FAS, CALR, APLP2, NR3C1,
LPIN2, TWIST2, IL18, TRIB1, CTSL, PDE1A, SERINC3, IL1R1, RASA4, ANKH, ITGB2, OC90, CDK2AP2, PLPPR2, ST3GAL2, AP3S1, CHD5, FRAS1, BMI1, MAPRE2, IRF8, DUSP4, ARHGEF40, SPCS2, CAP1,
CHIC1, TEX11, CSTPP1, AFAP1L1, NAPG, CAV1, TGFBR2, NQO2, KRABD3, ST3GAL1, CX3CL1, FOSL2, SEMA4C, PSD4, CPQ, RAP2C, PAFAH1B2, PSMB8, P3H3, DAB2, CNRIP1, CNN3, SLC44A2, GPR149, DOCK8,
PARP12, NPTN, RAB8A, POGLUT3, HBP1, C2CD2L, CAV2, CYP39A1, EMP1, PLA2G7, GLIPR1, NLK, GLIPR2, ERLIN2, TMEM229B, INSIG2, FAM120B, SLC1A5, NOS1, WDR1, DEPTOR, DHRS9, LMNB1, OAF, FGFR1,
TXNDC5, ITGB3, PROCR, SLC40A1, ASS1, HM13, ELP2, SLIT2, ZFPM1, PIK3C3, OXR1, ANXA6, CLMP, RAB4A, PMFBP1, LY6E, ACTB, TMEM67, EGFR, DDOST, TECPR1, RBMS3, ITM2C, PDLIM5, TRAM1,
CLEC1A, TBC1D2, PAG1, TTC39C, PEAR1, PCDH12, NLRC5, ANKRD6, ZDHHC18, TWF2, CHPF2, TMEM237, EVI2A, SUN2, RAP2A, ESYT1, PLD3, MFSD1, RNF170, SEZ6L2, EFEMP2, CDKN1B, TRAPPC11, CSGALNACT1, VPS39,
CDK17, EEIG2, NCEH1, GMNN, ARHGAP42, LZTFL1, TRAPPC8, EIF2AK1, SNX30, PLOD1, PIP5K1C, GRN, GCNT2, ECM1, GOLM2, SNX2, MOSPD1, LIPA, CPE, RAB8B, DHRS1, ATG12, ZBTB44, UPP1, PANX1,
BCL6, GFOD1, LYSMD3, SNX9, GIPC1, TRAF1, SCPEP1, RXRA, PLA1A, EI24, RPN2, ARAP3, RAB3GAP2, ZSWIM4, ITGA6, ADH5, NARS1, ZEB1, ABI1, XBP1, SOD3, RAB13, C5orf24, DDHD2, PPT1,
FAM110C, GNG5, GNPDA1, ATP1A3, HEBP2, DNAJB4, ATP6V0D1, PFN1, DOCK10, AFG3L2, GRAMD2B, IL15, CDKN2D, SIRAL1, PTPRS, TLR4, CRACDL, NUCB1, CDR2L, DAP, CORO1B, PXDC1, NDFIP1, RASL11B, MAPK4,
SELE, GALNT2, HS2ST1, ADGRB1, SERPINH1, SLC36A4, GALNT1, SERP1, DHX40, RHOJ, FYN, FILIP1L, CCSAP, SCARF1, ADAMTS7, SLC38A10, KIAA0930, TMX3, CMTR2, CDK14, DNAJC10, CDC25B, TIRAP, TAGLN2, PAX9,
VASH2, SGSM3, ARHGEF6, SEC24D, EREG, WIPI1, FBXL2, EHBP1L1, RAPGEF4, GPNMB, HSDL1, TGM2, SDCBP, MYLK, SDC2, LRIG1, FAM91A1, FGD2, PSMB9, CDON, NADK2, MINDY1, IKZF2, CAMKK2, TNIP1,
CDK8, LAMP1, PCSK7, NFRKB, CD82, EPDR1, RIN2, SLC41A2, PLEKHA2, ERO1B, PPM1K, ANKRD13C, MPZL1, ITPRID2, PPP3CA, ERC2, TM6SF1, PUS3, PLA2G4A, IRAG2, ATP8B4, CCDC125, SARDH, DLL1, STK10,
KLHL22, SLC2A9, BCL2, TCF12, ARB2A, CPNE4, LMNA, MEF2A, GOLT1B, C15orf62, MBTPS1, HOXD10, CUL2, CYRIA, SOAT1, RASA3, TNFAIP2, SLC2A1, NDRG2, HGSNAT, TMEM234, ARHGEF18, SLC37A2, ADAM9, CHEK1,
RASSF8, PRICKLE2, EXTL2, NFKB1, DECR1, CD28, KDELR3, GLCE, GCH1, CENPB, RBBP8, S100A8, IER3, ST3GAL4, TNFAIP8, MAPK8IP1, RAB18, PRKACB, ARHGEF7, ACTA2, EPS8, TM4SF1, SEPTIN8, SLC31A2, HEBP1,
GRID1, CYTH4, SPNS2, LIMA1, REEP5, ACTR2, RAB31, SMTNL1, SH3BGRL3, HTATSF1, PROS1, MYO6, NOL4L, CCL2, PLAT, CAPN2, NECTIN1, PRKAR1A, SRPRA, RNF14, CARS1, GALK2, UBE2D2, MFGE8, PAX5,
MOB1A, LIMD2, CKAP4, PHLPP1, PLS3, SH3BGRL2, SLC25A1, ETS1, SMYD4, LRP12, CASTOR2, ABCG2, PDIA6, P4HB, SWAP70, ZNF319, PTGES, HHAT, CNN2, GSN, PRXL2C, CREM, KDM7A, VGF, PDP1,
CARD14, KCTD17, SIRT2, HP1BP3, FBLN2, SRC, KDSR, ASAP2, ODC1, CHMP1B, MTCH1, SLC35F5, FLRT3, SMIM10L1, CEP164, S100A4, LAMP2, SEMA4B, SLC35B4, PPP2R5A, PHF6, IMPACT, BIN2, PYCR1, TLR3,
HSD17B11, RIOK3, STRC, KIF1C, MCRIP1, TMEM40, DEPDC1, PHEX, SNX20, LARGE1, TWSG1, ITGB7, ARHGDIB, GGT7, MRTFA, CAPG, MCOLN2, QSOX1, CFAP58, IGFBP4, ADGRA1, PRXL2A, SEC14L2, APOBR, COTL1,
ARL11, FAXC, KIFAP3, MAPK6, EHD4, UTP25, PRKCSH, MINK1, CCPG1, TPGS2, ADGRG3, SLC8B1, GRAMD1B, PAPSS1, RIPK3, ADAMTS8, LPIN3, EPB41L4A, SEMA6D, NDRG1, IL18RAP, IL4R, RNASEL, FABP4, DSTN,
SPEG, FNBP1L, NPTX1, PIGK, PLAU, SSR3, ACSL6, ADM, TEAD4, TMEM71, LIMK2, FAM149A, STT3A, PHF19, SH3GLB1, KIAA1328, CREBRF, ATP13A4, ARHGEF1, DNASE2, LTBP1, ORAI2, CLEC4D, TMED7, ARPP19,
PDCD4, CALCRL, MOSPD3, SERPINF1, B2M, DUSP6, MGST3, CFAP97, FAM3C, SCP2, INO80C, SLC39A6, PTGS1, MCAM, MAN1A1, MMP13, NDRG4, TPM4, SLTM, MARCHF11, MGAT2, FLVCR1, CTBS, LMAN1, SFXN3,
VPS4B, PALLD, CYFIP2, CCNY, FBXO8, GALNT3, ILK, LGALS3BP, IL2RG, LEPROT, PIAS3, FMR1, PAPPA2, GYPC, IFT46, CREB5, FAM171A1, YIPF5, DPY19L1, SLC30A4, TMEM204, DNAJB9, FAM114A1, TMEM123, BIN1,
ITM2B, CLIP2, SEMA5A, RGL1, NUCB2, KLF8, FYRD1, ANTXR2, PRNP, ANKRD33B, MMP9, JUN, PON2, NEK2, COL24A1, MAP2K6, TTPAL, MLKL, DCPS, TMEM184B, CSF1, SLC9A6, CSGALNACT2, SEMA6B, VEGFC,
FXYD5, MAPKAPK2, PCDHGB1, MPP7, ECE1, BCL10, ZNRF1, PTPN20, DTX4, NXN, SACM1L, ETV1, ARHGEF3, ADAM15, TENT5A, MAP2K3, CTSB, ANGPTL2, AQP8, COLGALT1, SHLD2, TRIM66, RAB22A, GNAO1, CHN1,
PBX3, SNTB2, GBA1, SURF4, DISP2, ELMO1, CHCHD7, STC1, TTC13, TMOD3, LCP1, IL33R, SLC9A2, NOD2, KRT80, OGDHL, AIDA, HYLS1, LMO1, CALU, ANKRD44, NMI, CCDC40, ABR, MROH1,
ZYX

Decreased expression (470):
AACS, AASS, ABCA9, ACSS2, ACVR2A, ADD3, ADM2, ADSS1, AGFG2, AK1, AK4, AKT1, ALDH4A1, ALDH5A1, ALG13, ALG3, ANGEL1, ANKRD9, ANP32A, ANP32E, ANXA4, AP2M1, APEX1, APEX2, APOBEC3H,
APOD, AQP1, ARHGDIG, ARHGEF10L, ARMH3, ARSI, ATG3, ATIC, ATP2B4, ATP5F1A, ATP5F1B, ATXN3, B3GNT7, BCLAF1, BCLAF3, BDKRB2, BEX3, BHLHE40, BTBD2, BZW2, C1orf198, C5orf63, CACNA1A, CAMKK1, CCDC136,
CCDC191, CCDC85C, CCDC86, CCNK, CCT8, CD99L2, CDC25A, CDC42EP4, CDK2AP1, CDKL5, CDV3, CEP170B, CERK, CFAP91, CFAP97D2, CGGBP1, CIPC, CKB, CLDND1, CLU, CLUH, CLYBL, CNOT9, CNP, COL6A2,
COL9A1, COL9A3, COMT, COPZ1, COQ3, COQ6, COX15, CPOX, CPSF2, CRIP2, CS, CSNK2A2, CSTF2, CTNNB1, CTPS2, CYGB, CYP51A1, DCAF4, DCAF5, DDAH1, DDR1, DDX18, DDX24, DEF8, DLST,
DLX3, DLX4, DNAJB11, DNAJB6, DNAJC22, DNM1, DOCK6, DPPA2, DRAM1, DSE, DUSP5, DUSP9, DYNC2I1, DYNLL1, E2F2, EEF2K, EFNB1, EGFL7, EIF1AX, EIF2B2, EIF2B5, EIF2S3, EIF4A1, ELFN2, ENTPD2,
EPCAM, EPHA8, EPHB3, ERG28, ERH, ESX1, EVA1B, EVL, EXD2, EXOSC2, F2RL1, FAAP20, FADS2, FAM180A, FAM185A, FANCB, FBLIM1, FBXO41, FDFT1, FDPS, FGD1, FGD3, FMNL1, FN3KRP, FUT4,
FYTTD1, GALNT15, GALNT4, GAS7, GATC, GLI1, GLIS2, GLS2, GMPR, GNB4, GNL3L, GPC1, GPR155, GPRC5B, GRWD1, GSPT1, GSS, GSTT1, GSTZ1, GTF2E1, HACD2, HAND1, HCCS, HDAC7, HDGF,
HIP1R, HLF, HMGB3, HMGCS1, HNRNPA1, HNRNPAB, HNRNPM, HR, HSD17B10, HSP90AA1, HSPD1, ICOSLG, IDI1, IFIH1, IFRD2, IGSF3, IKZF4, INAVA, INTS4, INTS6, IRAK2, ISLR, ISOC1, JUP, KCNIP3,
KCTD14, KCTD7, KDM1A, KHK, KIF26A, KLHL23, KNOP1, KRAS, KRT8, L3MBTL2, LACTB, LAMC2, LARP1B, LDAH, LDB2, LEMD3, LETM1, LGALS9, LGALSL, LGMN, LRRC15, LRRC59, LSM12, LSP1, LSS,
LZTS2, MAFB, MARK3, MARS2, MATN3, ME1, METAP2, MFHAS1, MGARP, MGAT3, MGLL, MGST1, MMP2, MORC1, MORC4, MORF4L2, MPC2, MRPS18A, MTA1, MTMR1, MTRES1, MVD, MYO19, NAA10, NAA50,
NCBP3, NCOA1, NEK6, NEK9, NEXMIF, NFIX, NGEF, NMNAT1, NOP2, NOP58, NPM1, NR1H3, NR2F2, NR5A1, NSD1, NT5C2, NTN1, NUCKS1, NUCLEOLIN, NXPE3, OCIAD2, OGFRL1, OLFML3, OSMR, PA2G4,
PACS2, PADI3, PAPOLA, PARP9, PBK, PCOLCE2, PCSK9, PCYT1A, PDHA1, PDLIM4, PDXK, PFKL, PFKM, PFKP, PGBD5, PGP, PHLDA2, PHOSPHO1, PIK3R3, PLCG2, PLEKHA7, PLTP, PMM1, PMVK, PNMA5,
POMT2, PPARGC1A, PPFIBP2, PPM1G, PPM1H, PPP1R10, PPP1R2, PPP1R7, PPP2R5C, PPP2R5D, PPP4R3A, PRADC1, PRDX3, PRDX5, PRELP, PRKAR2A, PRKCI, PROM2, PRPS1, PRPS2, PSMA3, PSMC1, PSMD2, PSME3, PTCH2,
PTGDS, PTGFRN, PTGR2, PTGS2, PTP4A3, PURG, RAB27B, RANBP1, RANGAP1, RAP1GAP2, RASGRP2, RASSF2, RBBP7, RBM25, RBM8A, RBP4, RBP7, RCC2, RCOR1, RCOR2, RCSD1, RFC4, RFXAP, RMP64, RNPEP,
RPIA, RPL24, RPS6KA1, RRM2, RRP1B, RXYLT1, RYBP, RYK, SALL1, SAMD9L, SAMM50, SCARB1, SDC1, SELENOP, SEMA3B, SENP2, SEPTIN4, SERINC2, SETD3, SF3A2, SFT2D2, SH3BP4, SLC18B1, SLC27A6, SLC29A1,
SLC38A3, SLC39A9, SLC44A1, SLC45A3, SLC67A1, SLC7A7, SLPI, SMURF1, SNRPF, SOBP, SOD2, SORL1, SP7, SPART, SQLE, SRM, SRP68, ST3GAL5, ST3GAL6, ST6GAL1, ST6GALNAC2, ST6GALNAC4, ST6GALNAC6, STARD8, STIP1,
STOM, STRA6, SUSD6, SYK, SYNGR2, TBL1XR1, TCEAL1, TDG, TDP1, TEK, TEX10, TFEB, TFRC, TGFB3, TGFBI, THBS1, THBS2, THBS3, TIMELESS, TINAGL1, TKT, TLE3, TMED10, TMEFF1, TMEM150A,
TMEM185A, TMEM238, TMEM72, TNFRSF13C, TNS3, TOB1, TOMM70, TPP1, TRAF3, TRH, TRIM28, TRIM47, TRIM54, TRIM59, TSLIG3A, TSPAN4, TSR1, TSR2, TUBB2A, UBE2L3, UHRF1, UMPS, UNC93B1, USP36, VDAC1,
VDR, VMA21, WARS1, WBP2, WDR18, WDR43, WFDC1, WIF1, WNK4, WNT10B, WNT6, WNT7B, YDJC, YEATS2, YY1, YY2, ZC2HC1A, ZC3H14, ZDHHC13, ZNF385A

Gene set: GSE161295_4_v_3_cdk8_mouse
shrna cdk8.1593 dmso replicate cell line e0771 knockdown cdk8 agent âx80x93 triple negative breast cancer vs non targeting shrna renilla senexin b replicate cell line e0771 knockdown agent âx80x93 triple negative breast cancer (RummaGEO, )
Study: GSE161295
Link: https://rummageo.com/term-search?q=GSE161295
